Organism: Homo sapiens
Source: Harmonizome dataset NIBR DRUG-seq U2OS MoA Box Gene Expression Profiles
Set type: drug perturbation
Association: gene-drug perturbation associations by differential expression of gene following drug perturbation
Measurement: gene expression by RNA-seq

Increased expression (7):
- RPL31 (ribosomal protein L31)
- COX7C (cytochrome c oxidase subunit 7C)
- APRT (adenine phosphoribosyltransferase)
- SNRPB2 (small nuclear ribonucleoprotein polypeptide B2)
- RPL35 (ribosomal protein L35)
- MORF4L2 (mortality factor 4 like 2)
- PGP (phosphoglycolate phosphatase)

Decreased expression (1):
SERPINH1

Set: AC-60-EU98_1uM
Dose=1uM, Amodiaquine, Antimalarial;Histamine Methyltransferase Inhibitor targeting HNMT (Novartis, 2165)
Link: https://pubchem.ncbi.nlm.nih.gov/compound/2165
